CPC006 HCC515 24H-lenalidomide-177.6
Homo sapiens, Enrichr library LINCS L1000 Chem Pert

Set type: genes differentially expressed after treatment with a drug or compound
Resource: https://clue.io/

Up-regulated or higher (20):
APOBEC3A CYP3A43 ADCY9 BBS4 EPS15 TRIM13 DNAJA2 EHD2 LGI1 APEH COPZ2 ARFIP1 WIPF2 IFNA2 CLCNKB CYP1A2 BAHD1 UGDH ETF1 APOBEC3B

Down-regulated or lower (19):
ANK2, ATRX, CORO1A, CPNE6, DIRAS3, DYRK1B, EPB41L1, GPRASP3, H2BC8, HAX1, IGFALS, KCNAB1, LMX1B, NPR2, NR3C1, PIGB, PPWD1, SLC27A3, TFAP2A
